Gene list: Aplp2 KO mouse GSE25926 sample 1198
Species: Mus musculus
Database: Enrichr library Gene Perturbations from GEO
Study: GSE25926
Set type: genes differentially expressed after knockdown, knockout, mutation or overexpression of the named gene
Resource: http://www.ncbi.nlm.nih.gov/geo/

Up-regulated or higher (344):
A330084C13Rik, Hapln4, Igkv6-23, Acvr2a, 3110080E11Rik, Tekt1, Chac1, Cap1, Klf2, Ppp1r14a, Zmat4, Cstad, Miat, A930025H08Rik, Zbed6, 1700085D22Rik, Sox10, Htr1f, Psg16, Unc45b, C1qtnf4, Golm2, Scaper, Gbp3, Prss1,
Golga7b, Cygb, Gpr37, 0610040B10Rik, Gm3373, 4632415L05Rik, Aspa, Nell2, Abhd18, Xaf1, Klf4, Zfp600, Slc25a31, Pcdhb22, Mapre3, Deaf1, Myh3, Ints6l, Nkx2-2, Klk6, Fbxl21, Uggt2, Tmem254, AI854517, Pik3r4,
Krt12, Mamdc2, Snca, Ccl21a, Gm14022, Zer1, 9630010G10Rik, Slc22a4, 9330179D12Rik, SIGLEC5, S1pr5, Xlr3b, Shoc2, Pllp, Meg3, Frzb, Reep2, Kcnk12, C030004G16Rik, Btg2, Msantd2, Spx, A430108G06Rik, Gm3892, Crhbp,
Pdlim2, 1110018N20Rik, 9130022E09, Podxl2, AW495222, Rph3a, Zfp960, Supt16, Zfas1, Ier2, Ino80dos, Ntn5, Rbm3, Rpap3, 6330415B21Rik, Dancr, Hhatl, Gm10501, Mdfic2, Timm9, Zc3h18, Ifit1, Adat2, Gask1b, Tle2,
S100a9, Hapstr2, Rgs6, B230208B08Rik, Angptl3, Misp3, Siah1b, Pde4d, Pstpip2, AI836737, LOC100503146, C1ra, Endou, Akr1c14, Amn, Guf1, Slc7a14, Fhit, Ark2n, Fbxo32, Gm10700, Gm11772, 1600020E01Rik, Rorb, P3h4,
Aldh3a1, Tsacc, Itgb1bp1, Me1, Lyrm4, GM10114, G530011O06Rik, Scn1a, Spag1, B330016D10Rik, Adrb1, B830012L14Rik, Hs3st1, Stac2, Whamm, Rhog, 5430411C19Rik, Erdr1x, Hjv, Speer8-ps1, 2310039F13Rik, Tmem87a, A230103L15Rik, Kcnh5, Fndc5,
Mcf2, Kcnb1, Gm4983, A930035E12RIK, Erich6, Myh1, Vac14, Gm19835, Ngp, Fn3krp, Nudt18, Oip5, AI835735, Ovgp1, 6720475J19Rik, Hecw2, D930002L09Rik, Samd12, AA617406, Inha, Mog, Plch1, Mirlet7d, Nfic, Coro6,
Gm12371, Prg4, Cyp2j6, Ddit4l, Mix23, Kdm4d, Xrcc3, Rspo1, Tifa, Xrn1, 6430537K16Rik, Paqr3, Sobp, 1110006E14RIK, Mthfd2, Tmem232, 2900092D14Rik, Opalin, Sycp3, 5031426D15Rik, Hyi, Gm3893, Gm46901, 5830407P18Rik, Igkv8-30,
Crip1, Cyp39a1, Cnnm1, Clasp2, Pam, Stard10, Tceanc, Rpe65, Hook2, 4930429B21Rik, Malat1, Abcd2, BC061194, Adgrf5, Kazald1, BC030499, A930018M24Rik, S100a8, E330037M01Rik, Zfp809, Smim19, Hypk, B3gnt9, Zfp40, Gltp,
Catspere2, Cd34, Nfkbil1, 5830408B19Rik, Scn1b, Eif2s3y, Fv1, Slc25a35, Lyplal1, Egfl6, Cd6, Cited2, A830091E24, Rnf208, Cyth4, Pnpla3, Slc25a41, B130034C11Rik, LOC100040601, Rps6kb2, Gm14399, Slc25a23, Cabp1, 2410006H16Rik, Myo16,
Rgma, Rbis, Plekho1, 9330171B17Rik, Cartpt, 6430598H11Rik, Mir1931, 4732423E21Rik, D530037H12Rik, GM19879, Cep131, Cmc1, Nova2, Rccd1, Enpep, D130084N16Rik, Zfp408, Plac9, Pabpc1, B230303A05Rik, Selenoo, 4833441D16Rik, Cpne9, Ago2, Camp,
Mafb, Abhd1, AI503301, C030007I01Rik, 3110070M22Rik, D11Ertd80e, Tbc1d30, 4930570G19Rik, Padi2, A230058F20Rik, Rpp25, Rbm45, E330018D03RIK, Pcdhb21, Zfp653, Myh7b, Tmem132d, Rps19-ps3, LOC100505087, Sstr1, Afap1, Cox18, Anxa5, Slc38a7, Gm10010,
A130012E19Rik, Zfp932, Mical1, A830010M09Rik, Mir124a-1hg, Carlr, Pla2g4e, Vamp1, Klhl40, Vwa5b2, A930013F10Rik, Gm2897, 4933424C08Rik, AI131651, Pnma3, Snhg11, Chi3l1, Xylb, Cdhr1, Hspb3, Abcc8, Lrfn3, Lgi2, Cox7b2, Plcd3,
Rassf3, Tfrc, Slc35c1, Ddx4, Robo2, Gm9899, 2610019N06Rik, Stbd1, Pkn1, Frg1, Elapor2, Gm2192, Mmgt2, Srrm4os, 5430414B19Rik, Lrfn4, B9d1, Sft2d3, Snhg3

Down-regulated or lower (256):
Hrh1, Hspa5, Frem1, Grp, Cfap300, Mab21l2, Kprp, Gabra2, Hspb8, Lce1i, Fhad1, Cltrn, Tmem72, Ak7, Crlf2, Serpinb1b, Emb, Manf, Nnat, Kl, AW049021, Gstm6, Zfp189, Sdf2l1, Zdbf2,
Pax6os1, Efhd2, Sod3, Rasd1, Tmprss11a, Lbp, Gm19439, F3, Crym, G730007D18Rik, Pcdh8, Slc39a4, Defb11, Matn2, Insyn2b, Ankrd45, Them7, Eeig2, Hsph1, Vmn2r29, Wfdc2, Slc2a12, Gm5148, Timp1, Bdnf,
Amacr, Nnt, Krt18, Glra2, Dysf, Mtmr7, Fbln7, Defb1, LOC100504854, Kcna5, Ackr3, Pierce1, Serpina3g, Cox6b2, Sub1, 0710007G10Rik, Dnah7b, Ptprg, LOC102639375, Tubb2a-ps2, LOC100504952, Vat1l, Depp1, Ctla2b, Klf10,
Exosc9, Dio2, Abca4, 1700067P10Rik, Rsph4a, Rem2, Cfap161, Grhl1, D030002E05Rik, Cetn4, Efcab7, Smim48, Spint2, Prr32, Wfikkn2, Trhr, 1700012D01Rik, Stip1, Mgmt, Nfkbia, Shisa4, A630023P12Rik, Plekhf1, Inmt, Samt2b,
Cldn1, Cldn2, Aplp2, Fam177a, Hspa1b, Cfap91, P4ha1, Hspb1, Txnip, Slc37a2, Pcsk1, Kcnj13, Strip2, Gpx8, 4930448A20Rik, Pdgfd, Enc1, D030018L15Rik, Kcnf1, Stk33, Rdh5, Rec8, Rab3b, Zfp503, Otx2,
Trp73, Cfap126, Cdkn1a, Tgfbi, Glipr1, Bhmt, Popdc3, 2900001G08Rik, Srp54a, Col8a2, Smoc2, Folr1, Tmem212, Dubr, Chtf8, Zic1, Shisa6, AI606473, Tmem88, 4930579P08Rik, C1ql3, Prlr, Sap30, Lrrc34, Syt17,
Pgap1, Smpdl3b, AU015263, Fam216b, Fam241a, Zfp185, A2m, Sgk1, 2310079G19Rik, Dmrt2, Ntrk1, Otub2, Hoatz, Gm6682, Scg2, Kif9, Atp7a, Cdh7, Wdr86, Hsp90b1, Wdfy1, Ccr6, Ppp1r3c, Pcdhb1, H2bc22,
Ttr, Qrfpr, Rrad, Calml4, Mlf1, Eno1, Ca12, Fnbp1l, Kcne2, Dct, Dynlrb2, Chordc1, Ywhaz, Enpp2, Pcolce, Jade3, Tubb2b, Fam107a, Ang, Htr1b, Col9a3, Slc4a5, Htr2c, Doc2b, Gda,
Gpr6, Ecrg4, Aqp1, Ltc4s, Pdia3, Ceacam18, Homer1, Egr3, Mpst, 2010308F09Rik, Dyrk3, Slc2a5, 5033404E19Rik, Sult1c2, Hes1, Hspa1a, Rsph1, Prmt2, A730034C02, Myh7, Lypd1, 4930544L04Rik, Pla2g5, Slc29a4, Mdfic,
Polr3e, Nptx2, E2f6, Ddit4, Vegfd, Gm19935, Gsta4, Mcm6, Scara5, F5, Gm19531, Dmkn, D630024D03Rik, Rpap2, Nts, Zfp180, Sostdc1, 2310076G05Rik, Clic6, Gm11681, Tmem121, Egr2, Stk32c, Capsl, Krt8,
Cd59a, Steap1, 9330109K16Rik, Sulf1, Cox8b, 2310058N22Rik
